# Increased or decreased cancer cell sensitivity to activated cytotoxic T lymphocytes in MC38-OVA, cytotoxic T lymphocytes (CTLs)

Organism: Mus musculus
Source: BioGRID ORCS
Library: mTKO (mouseTKO) (CRISPRn, knockout, Cas9)
Format: Pool, positive and negative selection
Genes scored: 18638
Analysis: DrugZ
Hit criterion: Score.2 (FDR) < 0.05
Study: Lawson KA (2020), PMID 32968282

Genes with a positive z-score confer resistance to cytotoxic T lymphocytes upon KO. Genes with a negative score confer sensitivity to cytotoxic T lymphocytes upon KO.

Hits (44):
- Tm9sf1 (transmembrane 9 superfamily member 1): Z-score 3.71
- Defb47 (defensin beta 47): Z-score 3.73
- Umad1 (UMAP1-MVP12 associated (UMA) domain containing 1): Z-score 3.73
- Tnfrsf1b (tumor necrosis factor receptor superfamily, member 1b): Z-score 3.75
- Cdca5 (cell division cycle associated 5): Z-score 3.77
- Tapbp (TAP binding protein): Z-score 3.79
- Nkd2 (naked cuticle 2): Z-score 3.8
- Tapbpl (TAP binding protein-like): Z-score 3.83
- Jcad (junctional cadherin 5 associated): Z-score 3.84
- Plin4 (perilipin 4): Z-score 3.84
- Cactin (cactin, spliceosome C complex subunit): Z-score 3.85
- Fadd (Fas associated via death domain): Z-score 3.87
- Kif18b (kinesin family member 18B): Z-score 3.88
- Alox12 (arachidonate 12-lipoxygenase): Z-score 3.89
- Vmn2r113 (vomeronasal 2, receptor 113): Z-score 3.9
- Ppp6c (protein phosphatase 6, catalytic subunit): Z-score 3.91
- Suv39h1 (suppressor of variegation 3-9 1): Z-score 3.95
- Ifngr1 (interferon gamma receptor 1): Z-score 3.98
- Anxa5 (annexin A5): Z-score 4.08
- Kmt2a (lysine (K)-specific methyltransferase 2A): Z-score 4.08
- Syk (spleen tyrosine kinase): Z-score 4.13
- Niban2 (niban apoptosis regulator 2): Z-score 4.14
- Dnlz (DNL-type zinc finger): Z-score 4.14
- Rps29 (ribosomal protein S29): Z-score 4.14
- Adam11 (a disintegrin and metallopeptidase domain 11): Z-score 4.23
- Togaram1 (TOG array regulator of axonemal microtubules 1): Z-score 4.24
- Bmp2 (bone morphogenetic protein 2): Z-score 4.27
- Efcab15 (EF-hand calcium binding domain 15): Z-score 4.27
- Gse1 (genetic suppressor element 1, coiled-coil protein): Z-score 4.33
- Dimt1 (DIM1 rRNA methyltransferase and ribosome maturation factor): Z-score 4.34
- B2m (beta-2 microglobulin): Z-score 4.35
- Jak2 (Janus kinase 2): Z-score 4.36
- Pfn1 (profilin 1): Z-score 4.37
- Mtx1 (metaxin 1): Z-score 4.42
- Tnfrsf1a (tumor necrosis factor receptor superfamily, member 1a): Z-score 4.48
- Or5an9 (olfactory receptor family 5 subfamily AN member 9): Z-score 4.5
- Casp8 (caspase 8): Z-score 4.58
- Tradd (TNFRSF1A-associated via death domain): Z-score 4.61
- Vstm4 (V-set and transmembrane domain containing 4): Z-score 4.66
- Rbm15 (RNA binding motif protein 15): Z-score 4.74
- Crebrf (CREB3 regulatory factor): Z-score 5.23
- Tap1 (transporter 1, ATP-binding cassette, sub-family B (MDR/TAP)): Z-score 7.47
- Tap2 (transporter 2, ATP-binding cassette, sub-family B (MDR/TAP)): Z-score 8.64
- H2-K1 (histocompatibility 2, K1, K region): Z-score 9.19

Cells: MC38-OVA (Colonic Adenocarcinoma Cell Line)
Setup: T cell exposure, 15 Days, cytotoxic T lymphocytes (CTLs)
Phenotype: cell proliferation
